Gene set: Proteomics Marker Signature Mapki GSE128915 1
Species: Homo sapiens
Database: Enrichr library RNAseq Automatic GEO Signatures Human
Study: GSE128915
Set type: genes differentially expressed between conditions of a GEO RNA-seq study

Up-regulated or higher (250):
ABCA1, ABCB4, ABHD2, AC006116.27, AC008522.1, AC010970.2, ADAMTS7, AHNAK, AHRR, AIF1L, AK5, AKAP13, AKR7A3, ALDH1A1, ALPK3, ANO5, APLN, APLP2, ATF7IP2, AZGP1, B3GNT5, B4GALNT1, BACE1, BAG2, BEND3P1,
BEX4, BGN, C3orf70, CADM1, CAMK1, CAPN14, CAVIN1, CBR1, CCNO, CD151, CD302, CD59, CD99L2, CDKN2C, CDON, CERCAM, CHRNB2, CHST3, CIMAP3, CKAP4, CLIP2, CNOT12, COL18A1, COL4A1, COL4A2,
COPZ2, CTSE, CTSS, CYB561, CYBA, CYTL1, DAG1, DCHS1, DDR1, DNAH6, DNASE1L1, DNER, DNM3, DOK4, DPYSL2, DTX3, DZIP1, EHBP1L1, EHD2, EHD3, ENPP2, EPHB3, EVA1C, EXTL1, FAT1,
FBN1, FCGRT, FEZ1, FGFR1, FHAD1, FHDC1, FHOD3, FKBP5, FLNC, FNDC4, FSTL1, FURIN, FZD9, GAGE12E, GAP43, GAS1, GAS7, GBP1, GCHFR, GEM, GIPC3, GLI3, GOLGA2P10, GPRC5A, GRIK3,
GSAP, HAPLN3, HAPLN4, HIPK1, HLA-B, HLA-E, HMGB3, HOXA11, HOXC11, HOXC8, ICAM5, IFIT2, IFITM3, IGFBP4, IGFBP7, IL16, IL4R, INA, INKA2, INSIG1, IRF2BPL, IRS2, KCNE4, KCNIP1, KCNS3,
KDM2A, KIAA1549L, KIF7, KRT12, KRT6B, LIMD2, LIPA, LRP3, LRRC75B, LTBP3, LTBP4, MAGEA10, MAGEA2B, MAP10, MAP1LC3A, MDK, MGAM, MGLL, MID1IP1, NACAD, NFIB, NFIX, NID1, NIPAL3, NLGN1,
NLRP1, NOS2, NPR2, NRIP3, NYNRIN, OLFML2B, OLIG1, OLIG2, OPRD1, ORAI2, OSBPL5, OSMR, OXCT1, PAGE5, PAK1, PCDHGA2, PCDHGC3, PDLIM1, PHTF1, PIEZO2, PIK3R5, PLAAT4, PLCB2, PLEKHA4, PLEKHO1,
PLPP4, PLPPR5, PNMA8A, PRELP, PROCR, PRR5L, PRRG4, PSTPIP2, PTGFRN, RAB34, RABAC1, RAD51L3-RFFL, RAMP2, RP11-206P5.2, RPS6KL1, RRBP1, SALL2, SCRN1, SCUBE3, SECTM1, SEPTIN4, SERPINH1, SESN3, SH3PXD2A, SHROOM4,
SIDT2, SLC2A12, SLC37A2, SLC9A7, SLC9B2, SMN1, SMO, SNHG28, SOX2, SPTBN2, SQLE, SQOR, SRPX2, ST6GALNAC5, ST8SIA4, SV2A, SYNM, SYT6, TCF7L1, TFAP2E, TGFB1I1, TGFB2, TGFBI, TICAM2, TJP2,
TM4SF18, TM9SF1, TMEM171, TMEM216, TRIM22, TRPV4, TUB, TUBA1A, TUBA4A, ULK2, WDR6, WTIP, ZBTB42, ZFP91-CNTF, ZIK1, ZKSCAN7, ZNF229, ZNF462, ZNF518B, ZNF542P, ZNF629, ZNF649, ZNF702P, ZP3, ZZEF1

Down-regulated or lower (250):
NT5DC1, PGBD5, RPL17-C18orf32, ERP27, NFU1, TLCD1, IARS2, CETN3, RP5-862P8.2, TLE6, CEACAM1, YJEFN3, PRELID2, TXN, CPNE1, MAGI1, SLC6A15, MLX, CLEC2D, CTD-2369P2.12, SMYD2, FRG2DP, POU3F3, EYA4, QRSL1,
CTNNA2, RRP15, FMN2, SNX14, CACNA1H, BICDL1, ADGRL2, SMIM31, FSD1, ATP6V1G1, RPL23AP49, RP11-603J24.9, CCN2, CDC16, MBTPS2, GABRA5, TNFRSF10B, RP11-500M8.7, CTC-435M10.3, CYRIB, PSMC3IP, ADA, COX20, AP003419.11, GCA,
KIAA0408, GABRG2, AP000275.65, SLC12A7, TP73, BEST1, VGF, MTND2P28, NPIPA8, RP11-466H18.1, LMX1B, ADGRB3, RP11-572P18.1, EDA, SLC1A3, KLRG1, CCDC8, FASTKD1, ARPP21, NDUFAF4, GATA4, TPD52, MRPL45, SOBP, PDE4B,
RP11-392E22.9, GLS, AFG1L, SH3BP4, BIRC7, CRB1, ME2, HEBP1, HNMT, PRSS16, OLFM2, PDE6D, AC145212.2, GPR63, RP3-403A15.5, TRMT9B, WDSUB1, ADGRL3, RP11-468E2.1, AC007040.11, ELOVL7, RGS20, TMC6, CDK5R2, TAF7,
CHN2, MOB3B, DSC2, ONECUT2, ZIC2, KIN, CDCA7L, CHRNA7, LPAR2, E2F5, TRIM16L, PKD1L1, ERFE, SMPDL3A, NSL1, HCN1, PPP4R4, GREB1, HMMR, ZIC5, RBM11, STX7, RP11-641D5.1, POLR3G, GPR18,
MTND4P12, RP11-705C15.2, TRPM1, METTL5, AC027612.6, GSS, RP11-75L1.2, GJB1, MICU3, HDDC2, CHCHD6, LDB3, IQCB1, GALNT3, MTMR8, CEMP1, MFF, MAGEA1, LUZP6, RP11-552F3.12, RRAGD, PYROXD2, LRRC34, CPNE8, ZDHHC23,
PCDHA5, COA6, PABPC5, RP4-539M6.19, MECOM, CFAP61, MRPS9, GPR158, EPRS1, CHST9, ORC3, BTBD8, DNAH10, PHF21B, KRT10-AS1, BRCA1, NKAIN4, FCGR2B, PPIAP22, ANKHD1-EIF4EBP3, CYFIP2, CYP26B1, SESN1, SYT7, RP11-566K11.2,
TUBE1, CEBPZOS, CCDC43, HINT3, GOT1, HAS2, GFPT1, TMEM260, IQGAP2, ARHGEF39, PPARGC1A, UAP1L1, RBM34, TMC8, FTH1P11, DIPK1B, SLC38A6, PPWD1, CHRFAM7A, GDAP1, HTR2B, NARS1, CAPG, RP11-298I3.5, NALF2,
PLS1, AMH, SBK1, EXOSC8, NUP210, RHOQ, ZC3H8, HCN2, AC244489.1, ASAH1, TRMT61B, MRRF, AC006011.4, TRIQK, SOAT1, PHLDA3, DPH3, APOLD1, LIN7A, AC009950.1, ORC4, CDK5R1, CLYBL, DERA, MTHFD2,
MYOM2, WDR17, ATP6V1E2, LRRCC1, LHX2, CHMP2B, MARCHF3, FAM178B, CHCHD10, TMCC3, MYO6, TRIM16, CDH7, BCAS3, HAT1, IFRD1, CD22, PINX1, C1DP1, GPR19, DCAKD, CDS1, ACVR1C, ADRA2C, SLC16A13
